Silenced gene: MRPS18C
Species: Homo sapiens
Database: CM4AI KOLF21J CRISPRi Gene Perturbation Atlas, Harmonizome

Up-regulated genes (222):
GPR12, PLCG2, MT1M, TEX29, RPLP0, ARSI, TMIGD2, ADPRH, SLC22A8, THRSP, FOXC1, STMN4, OTP, ZBTB9, RHBG, RAB36, MUCL3, FGF3, RPS18, RPS15A, SHISA3, AVP, TNFRSF14, PRSS50, EVI2A,
THEMIS, MED12, PRR29, CCNB2, MS4A15, LOC124905976, ACOX2, SLC10A4, CD8A, TSSK6, CARNS1, GTSF1, DNAJC8, GJB7, GDF6, ANKUB1, C6orf118, IER2, DNAJB13, SIM2, ZNF79, IZUMO1, NFE2L1, FAM209B, FMO2,
MYOCD, C9orf43, MPL, SPTBN1, NFAM1, C3orf49, GALNT2, ADAM18, THPO, DSCAML1, PCDHGA9, ADRA1A, CPB2, RPL3, TLR5, NKPD1, C9orf78, BHLHA15, SERPINE3, CACNB2, KIFC2, CFAP74, TSPAN15, PCDHB6, CFHR3,
RPS27, ZCWPW1, SERF1A, GPR87, DEGS1, SLC9C2, MYMK, MAP3K7CL, H4C1, CT55, GNGT2, CABP7, ZNF75A, ZNF624, SPINT4, RASA2, TENT5D, MXRA8, PLAAT4, SMIM43, CRHBP, HTR6, FTH1, GSTT2, TRPC7,
LAMA4, GNAI3, ST6GALNAC5, RPL26, RPL11, REEP3, SMG1, BTK, HTR3E, PDE1A, COPZ2, CA10, SAR1B, C19orf38, F7, ADAP2, TKT, GCSAML, LSM10, PABPC1L2A, CYS1, GH1, RPS3A, BOLA1, HNF1A,
CAPS, RFPL2, CSRNP3, CLDN23, RPS2, DDX31, CLCF1, RRAD, ICAM5, PLBD2, NFKBIE, GPR61, ITK, HDAC6, GABRG1, BGLAP, ARHGAP36, VAC14, WDHD1, PPFIBP1, KCND3, TEX11, CREB3L3, RPL8, ACHE,
WFDC9, PIGZ, DUSP15, PPP1R14C, IL11, LONRF2, PYGO2, PAWR, RIN1, RPS23, SLC23A3, ZIC1, YES1, GREP1, MYOCOS, C21orf58, ZNF726, BPGM, OXT, PRKG2, PKP1, C11orf96, ALAS2, GPR17, NGFR,
FGF8, CIB2, IRAG2, OCSTAMP, FXYD2, ACTL6B, TG, HS3ST6, OSR2, MICOS13, SHOX, GUCY2D, TSPAN5, CHRNB2, MAMDC4, FAM90A1, MAD2L2, CH25H, PSD2, LMOD3, NPFF, FMO3, GCNT3, LRRN4, OPALIN,
MBIP, EIF3H, DUSP9, CCNA1, PTGES, CAMK1G, CSAG3, PPL, ZNF764, OSBP, TMPRSS11D, MPIG6B, SCN2B, FOXL2NB, HAPLN2, PARVG, DNAAF19, FBL, NUDT16, SLC52A1, PRG4, FAM167B
